Gene list: Hypericin
Species: Homo sapiens
Database: Enrichr library LINCS L1000 Chem Pert Consensus Sigs
Set type: genes differentially expressed after treatment with a drug or compound
Resource: https://maayanlab.cloud/sigcom-lincs/#/Download

Up-regulated or higher (245):
A2M ACAT1 ACP5 ACTA2 ACYP2 ADH5 ADIRF AGT AHSG AKIRIN1 ALB ALCAM ALDOB AMBP ANXA1 ANXA4 AOC1 APOBEC3B APOBEC3G AREG ATF3 AZGP1 BAALC BCL2A1 BIRC5
C4BPA CA12 CAPZA2 CCL2 CD52 CD58 CD69 CD96 CEMIP CFH CFI CLDN10 CLU COMMD8 CP CPB2 CRIP1 CRIP2 CRIPT CSRP2 CX3CL1 CXCL14 CYBA CYCS CYTIP
DAXX DCK DCXR DEFB1 DEPP1 DKK1 DKK3 DLK1 DMAC2L DUSP2 EFNA1 EGLN3 EIF5A ELF3 EMP3 EN1 ENPP4 EPHA3 EVI2A F12 FABP1 FAR2 FGFR3 FGFR4 FJX1
FSCN1 FXYD2 FXYD3 FXYD5 GABRP GAPDH GATM GGH GLTP GOLGA7 GPRC5A GPX2 GRAMD1C GRB7 GRIA2 GSTM3 GSTO1 HAMP HEY1 HMGCS2 HOPX HSD11B1 HSD17B2 HTRA1 ID1
IDH2 IER3 IFI35 IGFBP3 IL15 IL7R IMPA2 INHBA IRF6 ITM2C JCHAIN KLF10 KRT23 KRT5 LGALS1 LITAF LMO2 LPAR1 LSM1 LTF LY75 LYPLA1 LYRM1 MAD2L1 MAFF
MARCKSL1 MDFIC MDK METAP1 METRN MFAP3L MLF1 MMP1 MMP10 MMP7 MRPL15 MT1E MT1F MT1G MT1H MT1HL1 MT1M MT1X MYBL1 NAT1 NDP NDRG2 NDUFB5 NEBL NFKB2
NME4 NNMT NPY1R NQO1 NRIP3 NTRK2 NTS NXT2 OLFM4 ORM1 PAH PBK PCK1 PCOLCE2 PCSK6 PDCD10 PDE4B PDGFRA PDLIM4 PFDN5 PHLDA1 PLAC8 PLAUR PLEKHF2 PLS3
POLE3 PPA1 PPP1R3C PRAME PRKACB PRPF4 PRPS2 PRSS21 PSCA PSD3 PSMA6 PTGER2 PTX3 RAB13 RAB40B RAI14 RCAN1 RCAN2 REL RFK RHOC RIDA RNASE1 RPA3 RRAS
RRAS2 RTP4 SAMSN1 SCGB2A1 SCRG1 SDC1 SDC2 SDC4 SELENOW SERPINB5 SERPINE2 SKP1 SLC39A8 SLC5A6 SMAGP SORD SOX9 SPHK1 SPP1 STAR STK17A TAGLN2 TBXA2R TCEAL9 TCIM
TEX10 TF TFR2 THBS1 THY1 TM4SF1 TMEM14A TMEM158 TMEM176B TMEM38B TMEM45A TNFRSF12A TOX3 TPBG TRIM29 TRPS1 TSPAN1 TSPAN5 WFDC1 WNT5A

Down-regulated or lower (242):
ABCC10, ABHD4, ACACB, ACADVL, ADAM10, ADCY1, ADH1B, ADIPOQ, AEBP1, AGR2, AIM2, AKAP12, AKAP9, ALG13, ANKRD10, ANOS1, ANXA3, AP3D1, ARGLU1, ASNS, BASP1, BAZ2B, BCLAF1, BNC2, BPHL,
BST2, BTN2A1, C2CD5, CALCA, CALCB, CANX, CARS2, CCNL1, CCNL2, CD36, CDA, CDC16, CDK5RAP3, CDV3, CELF2, CIDEC, CILP, CITED2, CLCN6, COL9A2, COPB2, CREB1, CRISP3, CRISPLD2, CTSG,
CUX1, DCBLD2, DDX42, DGKD, DHDDS, DMTF1, DNAJA3, E2F2, EDNRB, EIF4G3, ENTPD4, ESYT1, F13A1, FABP4, FAM110B, FAM50A, FBLN1, FGL2, FNBP4, FRS2, FUBP1, FUT8, GAB2, GABBR1, GDPD3,
GLA, GNA11, GOLGA8A, GPATCH8, GPC3, GULP1, HDAC6, HERPUD1, HIPK1, HMGCS1, HNRNPA1, HNRNPH1, HNRNPH3, HSPA5, HSPA6, HSPH1, IDE, IDH1, INPPL1, IRF4, IRS1, IRS2, ITPR3, JAG1, KCTD12,
KDM3A, KDM5D, KHDC4, KIAA0753, KLC1, KMT5B, LPP, LUC7L, LUC7L3, LYST, MAFB, MAOA, MARCKS, MDM2, MEIS1, MGRN1, MICAL1, MLPH, MNT, MRPS16, MYH10, MYO5C, NAV2, NBPF10, NINL,
NISCH, NKTR, NOP56, NOTCH2, NOTCH2NLA, NPC1, NPIPA1, NR4A2, NRCAM, NUAK1, NUMA1, NUP210, NVL, NXF1, NXN, OGA, OGT, OSBPL10, PAFAH1B1, PAN2, PCDH9, PCNA, PEG10, PER1, PHIP,
PILRB, PKD2, PNISR, PNMA2, PNN, POGZ, POSTN, PPL, PPP4R3A, PTGER3, PXDN, PXN, RBM25, RBM5, RBM6, RERE, RNASE3, RNF167, RNPEP, ROR1, RPL10, RPS4Y1, RSRC2, RSRP1, RTN3,
RUFY1, SCD, SCRIB, SEC23B, SEMA3B, SEMA3C, SERINC5, SETBP1, SETD5, SF3B1, SFRP4, SLC25A36, SLC35E2B, SLC46A3, SLC7A1, SLC7A7, SLIT2, SMARCC2, SNRNP200, SNX7, SON, SOX11, SPEN, SPG11, SRPX,
SRRM2, SRSF1, SRSF11, SRSF5, ST6GALNAC2, STK39, SULT1A1, SUPT20H, SVIL, SYBU, TFPI2, TGFBR2, TLK2, TMPRSS11E, TNPO1, TOP2B, TPP1, TRIB3, TRIO, TSC22D3, TTC39A, TTLL3, TUBB2B, TUG1, UBR2,
UBR4, UPF3A, UPF3B, USP47, UTRN, WDR19, WDR6, WLS, WSB1, WWC3, YME1L1, ZBTB16, ZBTB20, ZC3H11A, ZNF160, ZNF721, ZZEF1
